# TAZ (DataSet_03_446)

Organism: Homo sapiens
Source: KnockTF
Method: differential expression after knockdown or knockout of a transcription factor or cofactor; direction is not given

Most changed genes, in the source's order (500):
RTBDN, KCNJ5, EYA4, CLVS1, KLRC1, LRRC17, ST6GALNAC3, INSRR, MIR2053, MMEL1, SLC2A5, LSAMP, MTUS2, TEKT2, SLC26A9, PSORS1C1, ELFN1, C8orf74, ADRA2A, RASGRF1, SNORA37, CHI3L2, FCN3, S100A7, TMIE,
MIR574, MORF4, GRXCR2, PLG, SLEAR, GRIN1, GJD4, NLRP14, APOF, KCTD4, DNAH9, FNDC8, MIR1227, FUT6, TULP2, PLP1, FLNC, TPPP3, MX2, DAB1, RGPD4, LIMS2, TF, WDR49, ALB,
GJB7, CACNA1B, HBB, SLC35F4, KRT34, GAPDHS, NKG7, SOX18, ALAS2, TM4SF19, OPN5, MORN5, HS3ST6, KLHL14, UPK1A, ANKRD33B, CTRC, FGR, LY75, SCN7A, CXCR2, KCNMB2, RXFP1, SNORA74B, GCM1,
HGF, SLC26A5, CFTR, ADCY8, SLC39A12, C10orf67, YPEL4, APOA1, MIR623, GPR132, KCNH4, SNORD37, TNFSF14, RASGRP4, GMFG, ISX, GALR3, CSF3, IGF2, DCDC1, SPIB, OR5K2, ENPP3, SNORD124, OR2L1P,
TBR1, GPR78, CYP17A1, OVCH2, THRSP, KCNK10, FAM182B, MYT1, WWTR1, CD247, PNPLA1, RMST, B3GNT8, CXCL10, TMEM200B, L1TD1, ABCG5, RUFY4, ITIH3, PARP15, PDE6B, PPEF2, MYOZ2, TRPC3, SLC25A31,
C4B, ZBTB22, PGK2, KIF25, SPDYE5, TMEM130, LPL, FAM135B, LYPD2, AQP7, PRSS3, ANGPTL2, PHYHD1, C9orf50, SYT15, OIT3, FAM24A, CST6, GRM5, HOTAIR, PDE1B, RNF113B, SNORD116-7, WDR93, ST8SIA2,
IRX6, SNORD71, KCNG2, CD33, ZSCAN5B, MIR125B2, OSM, MIR659, MYPN, MFAP5, ANKS1B, SFRP4, OR51I2, CNGA4, ITGA2B, EGR4, PDXDC2P, KLK9, DCAF12L2, STC1, RSAD2, HOXD9, GLIS1, ART3, ALDOB,
MEIG1, MIP, ELN, RPTN, SH2D1B, FAM163A, VN1R5, GPAT2, SAG, ESRG, PLEKHG4B, VTRNA1-2, OR2A9P, ANKRD1, INHBC, MEFV, PRAM1, C22orf15, CA9, CADPS, CXCL11, ONECUT3, RETNLB, DCC, KIAA0408,
SNORA15, STX1B, CHRNE, ADORA2A, CACNA1I, LRRIQ4, SNORD66, UGT3A2, C9, MBOAT4, MMP21, NTN3, FGF11, PYY, TTLL6, PDCL2, LGSN, CIMIP2A, SNORA31, DNAJB7, CPNE4, HSD17B13, ANP32CP, GRM1, HNRNPCL1,
FAM43B, CLDN19, ANGPTL3, PIN1P1, GNRHR2, ATP1A4, ANGPTL1, LEMD1, RPL21P28, OR2M3, RAD51AP2, OTOF, CDKL4, LBX2, GPR45, HOXD4, AOX2P, SLC19A3, KLHL30, CLEC3B, XCR1, KLHL6, THPO, C1QTNF7, TMPRSS11F,
AFM, PPBP, ADH4, GYPE, ASB5, TREM1, CLIC5, PRDM13, PBOV1, RPS2P32, SRRM3, RARRES2, IDO2, SNTG1, TRIM55, RSPO2, TRPM3, GDA, CYP2C18, AS3MT, ATRNL1, MIR4296, ART1, LDHC, ANO3,
CD5, ACSM4, NFE2, BEST3, EPSTI1, DCT, INSM2, AMN, ONECUT1, ANKS4B, SLC7A5P1, SNORA30, MT1JP, RNF222, SKAP1, B4GALNT2, SCN4A, MIR320C1, LINGO3, PTGER1, FBXO17, CYP2A6, CYP2F1, GRIK5, XKR7,
RBPJL, CDH22, MIR1286, BMX, GLOD5, RPS26P11, BGN, DUSP9, MEGF11, RALYL, GPR34, DNASE1L2, LCE5A, EVX1, HCLS1, FUT9, KCNH5, CCDC154, MIR138-1, KCNF1, SNORD11B, ANKRD2, CLDN6, CCL22, KRT42P,
TRAPPC5, MRO, PLA2G4D, ZNF660, FAT3, GAS7, PAX7, C1orf105, TUBA3E, MIR30C2, FGF17, SLC6A12, LRRC43, BCL2L10, PDIA2, IL21R, EIF3CL, ITGAM, TMEM190, DDT, KRT3, CCDC62, ADAMTS18, HRH4, AMTN,
DNASE2B, RNU4ATAC, GP5, SULT1B1, FSTL5, ABCB5, MIR23B, FRMPD2, CYP2C8, BTBD16, CHRM4, OR6C74, GRK1, SNORD116-13, SLX1A, HSF5, NCAN, PSG1, SLC38A5, NXF3, ARHGAP4, RAB39B, SCEL, CPO, CTXN3,
CPA4, BCL2A1, AKR7A2P1, KLRG1, RIBC1, GDPD2, SEMA5B, FAM78A, HSD11B1, C7, OR4C6, KRT86, ASIP, LMO1, TNFSF13B, PDE1C, OASL, SDK1, TRPC4, AOX1, SPRR2F, ATP1A2, CRB1, CAPN9, OR2L13,
ACTG2, RGPD2, AFF3, CXCR1, PAQR9, MIR3138, STAP1, UCP1, POU4F3, SPINK14, SLC26A8, CPNE5, HCRTR2, CGA, RSPH10B, GIMAP8, IDO1, CRB2, CCDC3, SPAG6, ARMC3, ASCL3, CRYAB, GNB3, FLJ13224,
DTX1, RIMBP2, SLC39A2, SERPINA5, CHRNA7, ACTC1, CRABP1, BNC1, GGT6, VMO1, MEIS3P1, MIR33B, TBX21, SNORA38B, OR7D2, FXYD7, MIR3192, DUSP15, KCNQ2, MEI1, XIST, SLC22A3, HABP2, TNFRSF1B, IGSF10,
CYP4B1, ST6GALNAC5, ACTA1, PDZD9, H19, USP51, THEM5, COLEC12, PALM3, PCYT1B, KRT4, SPAG17, CR2, GABRD, CYP27C1, P2RY14, CCNI2, TEK, ST13P4, CDRT15, KCP, MIR429, PODNL1, LRRN1, CNBD1,
HOXC10, CAPN3, ALPL, ITGA10, NEURL3, FOXD4L1, RNF138P1, HCG11, CDH17, ADAMTS8, KLRC4, SNORA2A, KRT19P2, ASB9P1, ACSM1, CETP, CDH15, CYP4F2, OLIG1, VPREB3, UPB1, STARD8, AWAT1, SNORA55, TCN1
